Organism: Homo sapiens
Source: Enrichr library RNAseq Automatic GEO Signatures Human
Set type: genes differentially expressed between conditions of a GEO RNA-seq study

Up-regulated or higher (249):
ABLIM3 AC005336.4 ADGRF4 ADM2 ADPRS AGER AGR2 ALG5 ALOXE3 AMOTL2 ANKRD20A7P AP4B1 AREG ARFGAP1 ARFIP2 ARHGAP29 ARHGAP39 ARHGAP42 ARHGEF1 ARHGEF35 ARL14 ARPC4-TTLL3 ATF3 BEST1 BET1L
BHLHA15 BNIP1 C11orf24 C1orf159 C6orf141 CACNG8 CAST CCDC57 CCPG1 CDC6 CEP170B CFAP119 CH17-258A22.4 CHAF1B CLIC1 COQ4 CTTN CXCL2 CYP4F11 CYTH2 DAZAP1 DCUN1D5 DDOST DEFB103B DENND2C
DERL3 DESI1 DIAPH1 DIP2C-AS1 DPM2 DUSP1 DYM EDF1 EMD EOLA2 ESRP1 ETS2 ETV4 FADS3 FBXL6 FBXO4 FBXW10B FGFBP1 FKBP11 FNDC4 FTSJ1 G0S2 GAB2 GCKR GCLC
GCLM GFPT1 GMPPB GOT1 GTPBP2 GXYLT1P5 H2AC21 HGS HID1 HMGB3P20 HSPA5 HYI HYOU1 IDUA IGFBP1 IL1R2 INO80B IQSEC2 IRF3 ISY1-RAB43 ITPKC JAG1 KCNK6 KIAA0513 KIAA1217
KLHL5 KPNA7 KRT18 L3HYPDH LAMP3 LMO4 LMO7 LRP8 LRRC59 LURAP1L MAFK MANF MAPK15 MBD2 MDFI MED8 MGAT2 MID1 MOCOS MORC4 MPP3 MSTO1 MSTO2P MTFR1 MUC6
MYBBP1A MYDGF MYL5 NADK2 NCF2 NCOA7 NEFM NIPAL1 NPAS2 NSFL1C NT5C NUP88 OASL OSGIN1 OSTC PANX2 PDIA5 PDLIM7 PEAR1 PERM1 PGD PGM3 PIM1 PLEKHN1 PMM2
POLR1H PPIB PREB PSMB2 PSMC3 PSMD11 PTPRM PXDC1 PYCR3 PYGB R3HDM4 RAB38 RALB RFFL RHOF RNASEH1 RND1 RNF223 RNFT1 RP11-104G3.2 RP11-1275J23.3 RP11-162P23.2 RP11-385D13.1 RP11-443P15.2 RP11-49K24.6
RP11-64B16.2 RPN1 RPN2 RUBCNL RWDD2A S100A16 SACK1B SEC61A1 SELENOS SFN SGMS2 SH2D3A SH3BP2 SH3D19 SHC1 SHC4 SIPA1L1 SLC10A7 SLC22A3 SLC35H1 SLC39A7 SLC67A2 SLC9A3 SLFN5 SP6
SPRR2D SPRR2F SQOR SRP72 SRXN1 SSR2 STIMATE-MUSTN1 STX16-NPEPL1 SULT1E1 SYVN1 TBL2 TEN1-CDK3 TES TGFA THOC5 TIMCC TMEM156 TMEM214 TMEM234 TNF TPCN2 TPMT TRABD TRIM16 TRIM16L
TRIM27 TRIM35 TRNAU1AP TRPC4AP TUBA1C TXN TXNDC5 TXNRD1 UBALD2 UBC UCHL3 ULK4P3 VCP VMP1 VPS9D1 WDR45 WIPI1 XBP1 ZC3H12C ZDHHC18 ZFP36 ZNF165 ZNF229 ZSCAN16

Down-regulated or lower (250):
ABCA5, AC000095.12, AC004383.3, AC019097.7, AC025335.1, AC074141.3, ACOT6, ADGRV1, AKAP9, AL356053.1, ALLC, AMMECR1LP1, ANKRD19P, APC, ARHGAP15, ASH1L, ATM, ATRX, BCORP1, BIRC6, BLTP1, BRINP3, C13orf42, C19orf73, C9orf43,
CACNA1H, CACNA2D1, CBFA2T2, CBX5, CCDC28B, CCNB3P1, CDC7, CDIP1, CEP350, CERS6, CFAP68, CHD6, CHD9, CLCN4, CMB9-22P13.1, CNNM1, CNP, CPEB1, CRACD, CRYGN, CTAGE15, CXXC1P1, CYB5R5, CYP2U1, DBP,
DCLRE1A, DIP2B, DIP2C, DKK2, DMXL2, DNAH12, DNM1P47, DVL2, DYNC1H1, EFCAB8, ELP4, ENO2, EP400, EPG5, ERCC6, FABP5P3, FAM120B, FBXO15, FLOT1, FRYL, GJA9, GLIPR1L2, GNPDA1, GPR158, GPR173,
GRIA4, GRM1, GSE1, GYG2P1, HECTD4, HERC1, HERC2P2, HEXA, HIRIP3, HSD17B14, HSFX1, HUWE1, IGF1R, INA, INTU, ITPR1, JPH2, KAT6B, KCNG2, KCNG3, KIDINS220, KLF2P4, KLHL12, KLHL2P1, KMT2A,
KMT2C, KRT10-AS1, LA16C-60H5.7, LRCH3, LYST, MAB21L4, MDH1, MDN1, MECP2, METTL14, MPDZ, MPHOSPH8, MR1, MRGPRE, MRPS33, MTCO1P28, MTTP, MYCBP2, NAP1L1P1, NAV1, NBPF20, NCOR2, NDUFB5, NF1, NLK,
NSL1, OPRD1, OR7E47P, PCDH20, PCDHGB7, PCNT, PCNX1, PDCL3P4, PER3, PFKFB2, PGBD4, PGBD4P3, PHAF1, PHF6, PHF8, PKMP3, PLPBP, POGZ, POU3F1, PPT1, PRKAR2B, PRKDC, PRR14L, PTH2R, PTPN20,
PURA, QSOX2, RABGAP1, RALGDS, RANBP2, RAP1GAP2, RCBTB1, RCBTB2, RGPD6, RHOH, RIMKLA, RNFT2, RP11-187C18.3, RP11-255H23.5, RP11-258C19.4, RP11-271K11.5, RP11-3B12.4, RP11-548H18.2, RP11-83A24.1, RPA2, RPL12P25, RPL5P30, RPS11P6, RRM2B, SENP8,
SEPTIN4, SH3GL2, SLC17A5, SLC25A4, SLC35A5, SLC71A3P, SLC9B1, SLF2, SLITRK5, SLITRK6, SMG8, SPTBN4, SRR, SSTR5, STAP1, SVIP, SYNE2, SYT11, SYT7, TAF1, TAS2R3, TAS2R4, TBC1D4, TCERG1L, THOC2,
TIMP1, TINCR, TMEM181, TMEM60, TMEM68, TNRC6B, TOLLIP, TP53BP1, TPP1, TRIM61, TTC21B, TTC7B, TUBD1, TULP4, TXNDC16, TXNDC2, USF3, USP34, VN1R108P, VPS13A, VPS13B, VPS13C, VPS41, VWA5A, VWC2L,
VWDE, WDFY3, WDR12, WDR7, WNK3, ZBTB20, ZBTB26, ZFHX3, ZHX1, ZKSCAN1, ZMAT3, ZMIZ1, ZNF106, ZNF107, ZNF404, ZNF407, ZNF420, ZNF470, ZNF546, ZNF571, ZNF582, ZNF585A, ZNF638, ZNF675, ZNF91

Gene list: Persistent Transient Β-Cell Shared GSE159984 3
Study: GSE159984
